# TELO2

Organism: Homo sapiens
Source: CM4AI KOLF21J CRISPRi Gene Perturbation Atlas, Harmonizome

Up-regulated genes (247):
A4GALT ABHD1 ABI3BP ACER1 ACOT9 ADAD2 ADAM18 ADAM29 ADRA1D AKAP14 AKR1C2 ANKDD1B APOL6 ARRDC4 ARSB ARX ASGR2 ATG4A BAAT BATF3 BCAS1 BLOC1S1 BRINP3 C11orf58 C12orf42
C15orf61 C16orf54 C1orf116 C1orf162 C1orf74 C22orf15 C3orf22 CALU CASS4 CCDC116 CCDC87 CCER2 CD101 CD160 CD200R1 CD300LF CD79A CD96 CDK3 CEACAM8 CFAP52 CFAP73 CHRNA10 CHURC1 CIMIP2C
CNGA4 COL7A1 CRTC2 CRYAB CRYBA4 CRYL1 CSF1 CTBS CXCL2 DCDC2B DEUP1 DHRS4L2 DLX4 DMBX1 DOK7 DPM2 DRD3 ENTPD3 EPAS1 ERBIN ERFE ERICH5 ERICH6B ERV3-1 EXD3
EYA4 FAM131C FAM133B FAM240A FAM90A26 FOSB FOXN4 GABRB1 GABRD GATA3 GCNT1 GDPD3 GFI1 GFI1B GGN GIPR GLT8D1 GOLGA6B GOLGA7B GPR146 GPR78 GREM2 GRM7 GSG1 GYPB
GYPE HCK HPGD HRC HSPA14 HTR3E IFIT2 IGFL4 IGSF23 IMPG2 IQSEC3 ISLR2 ITM2B JAML KCND3 KCNMB1 KLF4 KRT86 LAMB3 LCN10 LCN2 LDB3 LGALS7B LHFPL7 LHX8
LORICRIN LPA LRG1 LRRC63 LY6G5B LYG1 MECP2 MEIS2 MFAP3 MGARP MITF MRLN MRPL53 NCCRP1 NDUFA11 NLRP7 NOS3 NPY1R NRSN1 OLIG3 OR13A1 OR2A42 OR9Q1 OVOL1 OXCT2
P2RY2 PABPC1L PALMD PCDH20 PCSK1 PI4K2B PIWIL4 PKD1L1 PKHD1 PKP1 PLAAT4 POU3F2 PPM1J PPP1R14C PPWD1 PRIMPOL PTGDR PTPN7 QRFP RAMP3 RANBP3L RBM24 RBM44 REEP1 RGPD5
RIC3 RNF144B SACK1D SAV1 SCN3A SCUBE3 SDCCAG8 SEMA4F SERPINB9 SETD1B SHOX SIDT1 SLC12A5 SLC22A24 SLC25A19 SLC28A3 SLC38A6 SLC46A2 SLC66A3 SLC6A11 SLC7A3 SLIRP SMAD5 SMIM22 SMIM36
SMTNL2 SNRPB2 SOAT2 SP140 SPMIP4 SPNS2 SPOCK2 SPRED3 STAC3 STARD13 STT3B TAFA1 TBC1D19 TEX38 TEX46 THEM6 THSD7A TJP3 TM6SF2 TM9SF3 TMEM134 TMEM154 TMEM196 TMEM215 TMEM238L
TMEM38B TMPRSS4 TNFRSF12A TPT1 TRIT1 TRMT61A TSPAN8 TWIST1 UBE2F UBE2QL1 UCMA UQCRHL VSTM2A WDR53 WFDC1 ZC3H11C ZC3H6 ZFP57 ZNF182 ZNF396 ZNF410 ZNF800
